Gene list: CPC005 VCAP 24H-triamcinolone diacetate-10.0
Species: Homo sapiens
Database: Enrichr library LINCS L1000 Chem Pert
Set type: genes differentially expressed after treatment with a drug or compound
Resource: https://clue.io/

Up-regulated or higher (18):
C14orf93, CCDC144A, CCL18, CLPP, DTNA, ELAVL4, GABRR2, HAVCR1, HNRNPH2, LSM14A, MVB12B, NPRL3, NPY, PAIP1, PIGB, PLS1, SOS2, ST6GAL1

Down-regulated or lower (7):
- ADRB2 (adrenoceptor beta 2)
- B4GALT7 (beta-1,4-galactosyltransferase 7)
- CD84 (CD84 molecule)
- DDX27 (DEAD-box helicase 27)
- L1CAM (L1 cell adhesion molecule)
- PHC1 (polyhomeotic homolog 1)
- STAMBP (STAM binding protein)
